Organism: Homo sapiens
Source: Harmonizome dataset Tahoe Therapeutics Tahoe 100M Perturbation Atlas
Set type: drug perturbation
Association: gene-drug perturbation associations by differential expression of gene following drug perturbation
Measurement: gene expression by RNA-seq

Increased expression (100):
- HSP90AB1 (heat shock protein 90 alpha family class B member 1)
- ANXA1 (annexin A1)
- AREG (amphiregulin)
- HSPA5 (heat shock protein family A (Hsp70) member 5)
- CD36 (CD36 molecule (CD36 blood group))
- HILPDA (hypoxia inducible lipid droplet associated)
- ITPRID2 (ITPR interacting domain containing 2)
- PDE4B (phosphodiesterase 4B)
- EREG (epiregulin)
- ERO1A (endoplasmic reticulum oxidoreductase 1 alpha)
- PPP2R2A (protein phosphatase 2 regulatory subunit Balpha)
- LMO7 (LIM domain 7)
- NUP58 (nucleoporin 58)
- OXR1 (oxidation resistance 1)
- P4HA1 (prolyl 4-hydroxylase subunit alpha 1)
- KMT2C (lysine methyltransferase 2C)
- EZR (ezrin)
- WAC (WW domain containing adaptor with coiled-coil)
- TSC22D2 (TSC22 domain family member 2)
- TAF1D (TATA-box binding protein associated factor, RNA polymerase I subunit D)
- RNF145 (ring finger protein 145)
- NPM1 (nucleophosmin 1)
- WDR43 (WD repeat domain 43)
- KDM6A (lysine demethylase 6A)
- GARS1 (glycyl-tRNA synthetase 1)
- UBA6 (ubiquitin like modifier activating enzyme 6)
- ZNF292 (zinc finger protein 292)
- LAMB3 (laminin subunit beta 3)
- PLAUR (plasminogen activator, urokinase receptor)
- EIF3A (eukaryotic translation initiation factor 3 subunit A)
- PPP2R5E (protein phosphatase 2 regulatory subunit B'epsilon)
- DSPP (dentin sialophosphoprotein)
- NCKAP1 (NCK associated protein 1)
- RLF (RLF zinc finger)
- SLMAP (sarcolemma associated protein)
- TOP1 (DNA topoisomerase I)
- TOP2B (DNA topoisomerase II beta)
- BTAF1 (B-TFIID TATA-box binding protein associated factor 1)
- PDLIM5 (PDZ and LIM domain 5)
- GPRC5A (G protein-coupled receptor class C group 5 member A)
- HSP90B1 (heat shock protein 90 beta family member 1)
- HDAC2 (histone deacetylase 2)
- DYRK1A (dual specificity tyrosine phosphorylation regulated kinase 1A)
- ZMYM2 (zinc finger MYM-type containing 2)
- SERPINB1 (serpin family B member 1)
- YME1L1 (YME1 like 1 ATPase)
- SRRM1 (serine and arginine repetitive matrix 1)
- KIF5B (kinesin family member 5B)
- FXR1 (FMR1 autosomal homolog 1)
- SLTM (SAFB like transcription modulator)
- GPBP1 (GC-rich promoter binding protein 1)
- RBPJ (recombination signal binding protein for immunoglobulin kappa J region)
- PPFIBP1 (PPFIB scaffold protein 1)
- NPEPPS (aminopeptidase puromycin sensitive)
- DHX15 (DEAH-box helicase 15)
- HSPA8 (heat shock protein family A (Hsp70) member 8)
- PRPF40A (pre-mRNA processing factor 40A)
- PPP4R3A (protein phosphatase 4 regulatory subunit 3A)
- PTBP2 (polypyrimidine tract binding protein 2)
- MGAT5 (alpha-1,6-mannosylglycoprotein 6-beta-N-acetylglucosaminyltransferase)
- KMT2E (lysine methyltransferase 2E (inactive))
- PUM2 (pumilio RNA binding family member 2)
- HMGB2 (high mobility group box 2)
- MT1X (metallothionein 1X)
- TBL1XR1 (TBL1X/Y related 1)
- FAR1 (fatty acyl-CoA reductase 1)
- LRPPRC (leucine rich pentatricopeptide repeat containing)
- CEP152 (centrosomal protein 152)
- GOLGA4 (golgin A4)
- EIF4G1 (eukaryotic translation initiation factor 4 gamma 1)
- HNRNPR (heterogeneous nuclear ribonucleoprotein R)
- HPGD (15-hydroxyprostaglandin dehydrogenase)
- LAMC2 (laminin subunit gamma 2)
- STRN3 (striatin 3)
- GTF2I (general transcription factor IIi)
- ECT2 (epithelial cell transforming 2)
- KDM3A (lysine demethylase 3A)
- USP3 (ubiquitin specific peptidase 3)
- EGLN1 (egl-9 family hypoxia inducible factor 1)
- NEK7 (NIMA related kinase 7)
- CKAP5 (cytoskeleton associated protein 5)
- SET (SET nuclear proto-oncogene)
- TOP2A (DNA topoisomerase II alpha)
- CDC73 (cell division cycle 73)
- PNISR (PNN interacting serine and arginine rich protein)
- MPZL3 (myelin protein zero like 3)
- PTPN12 (protein tyrosine phosphatase non-receptor type 12)
- RAD21 (RAD21 cohesin complex component)
- BIRC3 (baculoviral IAP repeat containing 3)
- HNRNPC (heterogeneous nuclear ribonucleoprotein C)
- CYP51A1 (cytochrome P450 family 51 subfamily A member 1)
- SFXN1 (sideroflexin 1)
- NCEH1 (neutral cholesterol ester hydrolase 1)
- OXSR1 (oxidative stress responsive kinase 1)
- NAMPT (nicotinamide phosphoribosyltransferase)
- KCNK1 (potassium two pore domain channel subfamily K member 1)
- IWS1 (interacts with SUPT6H, CTD assembly factor 1)
- MTF2 (metal response element binding transcription factor 2)
- MINDY2 (MINDY lysine 48 deubiquitinase 2)
- IGF2BP2 (insulin like growth factor 2 mRNA binding protein 2)

Decreased expression (100):
- GAPDH (glyceraldehyde-3-phosphate dehydrogenase)
- ACTG1 (actin gamma 1)
- RPL35A (ribosomal protein L35a)
- RPS6 (ribosomal protein S6)
- TPT1 (tumor protein, translationally-controlled 1)
- PTMA (prothymosin alpha)
- EGR1 (early growth response 1)
- RPS8 (ribosomal protein S8)
- TMSB10 (thymosin beta 10)
- RPS29 (ribosomal protein S29)
- RPLP1 (ribosomal protein lateral stalk subunit P1)
- RPL34 (ribosomal protein L34)
- RPL31 (ribosomal protein L31)
- IER3 (immediate early response 3)
- RPL37A (ribosomal protein L37a)
- RPS23 (ribosomal protein S23)
- RPL9 (ribosomal protein L9)
- RPS13 (ribosomal protein S13)
- RPS25 (ribosomal protein S25)
- RPL5 (ribosomal protein L5)
- HLA-B (major histocompatibility complex, class I, B)
- FRAS1 (Fraser extracellular matrix complex subunit 1)
- IMMP2L (inner mitochondrial membrane peptidase subunit 2)
- RPS24 (ribosomal protein S24)
- HMGA2 (high mobility group AT-hook 2)
- FLOT1 (flotillin 1)
- HLA-A (major histocompatibility complex, class I, A)
- FTL (ferritin light chain)
- ACTN4 (actinin alpha 4)
- RPLP2 (ribosomal protein lateral stalk subunit P2)
- RPS21 (ribosomal protein S21)
- RPS27A (ribosomal protein S27a)
- ATP5F1B (ATP synthase F1 subunit beta)
- FHIT (fragile histidine triad diadenosine triphosphatase)
- EGFR (epidermal growth factor receptor)
- P4HB (prolyl 4-hydroxylase subunit beta)
- LOC102724023 (glutamine amidotransferase class 1 domain containing 3B)
- FTH1 (ferritin heavy chain 1)
- RPS17 (ribosomal protein S17)
- RPS11 (ribosomal protein S11)
- RPS10 (ribosomal protein S10)
- VCL (vinculin)
- SCD (stearoyl-CoA desaturase)
- RAD51B (RAD51 paralog B)
- SMYD3 (SET and MYND domain containing 3)
- PABPC1 (poly(A) binding protein cytoplasmic 1)
- HMGA1 (high mobility group AT-hook 1)
- IGFBP3 (insulin like growth factor binding protein 3)
- RPS15 (ribosomal protein S15)
- RPL37 (ribosomal protein L37)
- RPS14 (ribosomal protein S14)
- SGPP2 (sphingosine-1-phosphate phosphatase 2)
- AGAP1 (ArfGAP with GTPase domain, ankyrin repeat and PH domain 1)
- RPL8 (ribosomal protein L8)
- RPS12 (ribosomal protein S12)
- RPL32 (ribosomal protein L32)
- RPS5 (ribosomal protein S5)
- NDRG1 (N-myc downstream regulated 1)
- RPL38 (ribosomal protein L38)
- UBC (ubiquitin C)
- RPL13A (ribosomal protein L13a)
- RPS19 (ribosomal protein S19)
- MTHFD1L (methylenetetrahydrofolate dehydrogenase (NADP+ dependent) 1 like)
- CUX1 (cut like homeobox 1)
- SEPTIN9 (septin 9)
- RPL19 (ribosomal protein L19)
- BPTF (bromodomain PHD finger transcription factor)
- VIM (vimentin)
- RPL12 (ribosomal protein L12)
- SLC38A2 (solute carrier family 38 member 2)
- LRRFIP1 (LRR binding FLII interacting protein 1)
- RPL7A (ribosomal protein L7a)
- RPL27 (ribosomal protein L27)
- NTSR1 (neurotensin receptor 1)
- POTEF (POTE ankyrin domain family member F)
- EEF2 (eukaryotic translation elongation factor 2)
- ATXN1 (ataxin 1)
- RPS16 (ribosomal protein S16)
- RPL11 (ribosomal protein L11)
- TTC3 (tetratricopeptide repeat domain 3)
- RPL30 (ribosomal protein L30)
- ENO2 (enolase 2)
- PPP3CA (protein phosphatase 3 catalytic subunit alpha)
- CCSER1 (coiled-coil serine rich protein 1)
- AHNAK (AHNAK nucleoprotein)
- S100A6 (S100 calcium binding protein A6)
- FUS (FUS DNA/RNA binding protein)
- CMIP (c-Maf inducing protein)
- RPL36 (ribosomal protein L36)
- DCBLD2 (discoidin, CUB and LCCL domain containing 2)
- RPL15 (ribosomal protein L15)
- EEF1B2 (eukaryotic translation elongation factor 1 beta 2)
- TRAF3 (TNF receptor associated factor 3)
- SETD5 (SET domain containing 5)
- TUBB4B (tubulin beta 4B class IVb)
- GPHN (gephyrin)
- TENM3 (teneurin transmembrane protein 3)
- PHLDA1 (pleckstrin homology like domain family A member 1)
- TPM4 (tropomyosin 4)
- PDE4D (phosphodiesterase 4D)

Gene list: Loperamide (hydrochloride)_SW48
Loperamide (hydrochloride) perturbation in SW48 cell line (Tahoe Therapeutics)
